Organism: Homo sapiens
Source: Harmonizome dataset LINCS L1000 CMAP Signatures of Differentially Expressed Genes for Small Molecules
Set type: small molecule perturbation
Association: gene-small molecule associations by differential expression of gene following small molecule perturbation
Measurement: gene expression by L1000 assay

Increased expression (93):
- 1060P11.3
- ACAA1 (acetyl-CoA acyltransferase 1)
- ALDH1A3 (aldehyde dehydrogenase 1 family member A3)
- ATF3 (activating transcription factor 3)
- BAG3 (BAG cochaperone 3)
- BCAT1 (branched chain amino acid transaminase 1)
- C1QA (complement C1q A chain)
- C1QB (complement C1q B chain)
- CCNB1 (cyclin B1)
- CD163 (CD163 molecule)
- CD4 (CD4 molecule)
- CDKN1A (cyclin dependent kinase inhibitor 1A)
- CHEK1 (checkpoint kinase 1)
- CHI3L1 (chitinase 3 like 1)
- CHORDC1 (cysteine and histidine rich domain containing 1)
- COL11A1 (collagen type XI alpha 1 chain)
- COL2A1 (collagen type II alpha 1 chain)
- CXCR4 (C-X-C motif chemokine receptor 4)
- DDIT3 (DNA damage inducible transcript 3)
- DDIT4 (DNA damage inducible transcript 4)
- DNAJB1 (DnaJ heat shock protein family (Hsp40) member B1)
- DNM3 (dynamin 3)
- DUSP1 (dual specificity phosphatase 1)
- EFEMP1 (EGF-like fibulin extracellular matrix protein 1)
- FBN2 (fibrillin 2)
- FOSB (FosB proto-oncogene, AP-1 transcription factor subunit)
- FOSL1 (FOS like 1, AP-1 transcription factor subunit)
- FOXD1 (forkhead box D1)
- FRS2 (fibroblast growth factor receptor substrate 2)
- GADD45B (growth arrest and DNA damage inducible beta)
- GPRC5A (G protein-coupled receptor class C group 5 member A)
- GRB10 (growth factor receptor bound protein 10)
- HBEGF (heparin binding EGF like growth factor)
- HERPUD1 (homocysteine inducible ER protein with ubiquitin like domain 1)
- HSP90AB1 (heat shock protein 90 alpha family class B member 1)
- HSPA1A (heat shock protein family A (Hsp70) member 1A)
- HSPA6 (heat shock protein family A (Hsp70) member 6)
- HSPA8 (heat shock protein family A (Hsp70) member 8)
- HSPB1 (heat shock protein family B (small) member 1)
- HSPD1 (heat shock protein family D (Hsp60) member 1)
- HSPE1 (heat shock protein family E (Hsp10) member 1)
- HSPH1 (heat shock protein family H (Hsp110) member 1)
- IER5 (immediate early response 5)
- IFI44 (interferon induced protein 44)
- IFIT1 (interferon induced protein with tetratricopeptide repeats 1)
- IL1R2 (interleukin 1 receptor type 2)
- INHBA (inhibin subunit beta A)
- INSM1 (INSM transcriptional repressor 1)
- JUN (Jun proto-oncogene, AP-1 transcription factor subunit)
- KIF14 (kinesin family member 14)
- KLF4 (KLF transcription factor 4)
- KLF6 (KLF transcription factor 6)
- LYPD1 (LY6/PLAUR domain containing 1)
- MCL1 (MCL1 apoptosis regulator, BCL2 family member)
- MEG3 (maternally expressed 3)
- MLLT11 (MLLT11 transcription factor 7 cofactor)
- MOXD1 (monooxygenase DBH like 1)
- MT1E (metallothionein 1E)
- MT1F (metallothionein 1F)
- MT1X (metallothionein 1X)
- MT2A (metallothionein 2A)
- MYBPC1 (myosin binding protein C1)
- NFKB2 (nuclear factor kappa B subunit 2)
- NR4A2 (nuclear receptor subfamily 4 group A member 2)
- OLR1 (oxidized low density lipoprotein receptor 1)
- PBK (PDZ binding kinase)
- PCK1 (phosphoenolpyruvate carboxykinase 1)
- PCP4 (Purkinje cell protein 4)
- PHLDA1 (pleckstrin homology like domain family A member 1)
- PMAIP1 (phorbol-12-myristate-13-acetate-induced protein 1)
- POPDC3 (popeye domain cAMP effector 3)
- PPP1R15A (protein phosphatase 1 regulatory subunit 15A)
- PSAT1 (phosphoserine aminotransferase 1)
- RGS1 (regulator of G protein signaling 1)
- RGS2 (regulator of G protein signaling 2)
- RHOB (ras homolog family member B)
- RRBP1 (ribosome binding protein 1)
- SAT1 (spermidine/spermine N1-acetyltransferase 1)
- SCG5 (secretogranin V)
- SERPINE1 (serpin family E member 1)
- SLC1A3 (solute carrier family 1 member 3)
- SLC7A11 (solute carrier family 7 member 11)
- SOX9 (SRY-box transcription factor 9)
- SRGN (serglycin)
- SST (somatostatin)
- STK10 (serine/threonine kinase 10)
- TCP1 (t-complex 1)
- THBS1 (thrombospondin 1)
- TICAM1 (TIR domain containing adaptor molecule 1)
- TNFRSF10B (TNF receptor superfamily member 10b)
- TRIM36 (tripartite motif containing 36)
- TSC22D3 (TSC22 domain family member 3)
- TWIST1 (twist family bHLH transcription factor 1)

Decreased expression (116):
- EIF1AY (eukaryotic translation initiation factor 1A Y-linked)
- DNALI1 (dynein axonemal light intermediate chain 1)
- AFP (alpha fetoprotein)
- HADHA (hydroxyacyl-CoA dehydrogenase trifunctional multienzyme complex subunit alpha)
- TFPI (tissue factor pathway inhibitor)
- CRIP1 (cysteine rich protein 1)
- UBR7 (ubiquitin protein ligase E3 component n-recognin 7)
- CPA3 (carboxypeptidase A3)
- EPS8 (EGFR pathway substrate 8, signaling adaptor)
- TMBIM6 (transmembrane BAX inhibitor motif containing 6)
- FZD7 (frizzled class receptor 7)
- PRAME (PRAME nuclear receptor transcriptional regulator)
- TUBA1A (tubulin alpha 1a)
- NT5E (5'-nucleotidase ecto)
- ALDH1A2 (aldehyde dehydrogenase 1 family member A2)
- MYLIP (myosin regulatory light chain interacting protein)
- LMO2 (LIM domain only 2)
- MTSS1 (MTSS I-BAR domain containing 1)
- ALDH1A1 (aldehyde dehydrogenase 1 family member A1)
- TBC1D9 (TBC1 domain family member 9)
- AQP3 (aquaporin 3 (Gill blood group))
- NTS (neurotensin)
- GPX3 (glutathione peroxidase 3)
- FUCA1 (alpha-L-fucosidase 1)
- WFDC2 (WAP four-disulfide core domain 2)
- TBL1X (transducin beta like 1 X-linked)
- TCTN1 (tectonic family member 1)
- NPC2 (NPC intracellular cholesterol transporter 2)
- TMEM47 (transmembrane protein 47)
- SELENOP (selenoprotein P)
- CST3 (cystatin C)
- ID4 (inhibitor of DNA binding 4)
- CD36 (CD36 molecule (CD36 blood group))
- FRY (FRY microtubule binding protein)
- RBM47 (RNA binding motif protein 47)
- ZBTB38 (zinc finger and BTB domain containing 38)
- CCNG2 (cyclin G2)
- FGG (fibrinogen gamma chain)
- MYO6 (myosin VI)
- CIRBP (cold inducible RNA binding protein)
- MAF (MAF bZIP transcription factor)
- TMT1A (thiol methyltransferase 1A)
- SRRM2 (serine/arginine repetitive matrix 2)
- ASPH (aspartate beta-hydroxylase)
- ATP1B1 (ATPase Na+/K+ transporting subunit beta 1)
- FGB (fibrinogen beta chain)
- CITED2 (Cbp/p300 interacting transactivator with ED-rich tail 2)
- TOR3A (torsin family 3 member A)
- SCNN1A (sodium channel epithelial 1 subunit alpha)
- PLPP2 (phospholipid phosphatase 2)
- TCF4 (transcription factor 4)
- FXYD2 (FXYD domain containing ion transport regulator 2)
- CRIM1 (cysteine rich transmembrane BMP regulator 1)
- H4C3 (H4 clustered histone 3)
- TPM1 (tropomyosin 1)
- SLC16A7 (solute carrier family 16 member 7)
- ALOX5 (arachidonate 5-lipoxygenase)
- LYPLA1 (lysophospholipase 1)
- EPHX1 (epoxide hydrolase 1)
- VCAN (versican)
- CA12 (carbonic anhydrase 12)
- NID1 (nidogen 1)
- CAV1 (caveolin 1)
- ATP2B4 (ATPase plasma membrane Ca2+ transporting 4)
- TGFBR2 (transforming growth factor beta receptor 2)
- IGFBP3 (insulin like growth factor binding protein 3)
- SFRP1 (secreted frizzled related protein 1)
- SELENBP1 (selenium binding protein 1)
- NDRG2 (NDRG family member 2)
- IARS2 (isoleucyl-tRNA synthetase 2, mitochondrial)
- ACTG2 (actin gamma 2, smooth muscle)
- ARL6IP5 (ARF like GTPase 6 interacting protein 5)
- VPS28 (VPS28 subunit of ESCRT-I)
- MAGEA3 (MAGE family member A3)
- SMAD1 (SMAD family member 1)
- TLE2 (TLE family member 2, transcriptional corepressor)
- RFX5 (regulatory factor X5)
- KRT15 (keratin 15)
- LGALS3 (galectin 3)
- GNG11 (G protein subunit gamma 11)
- TCN1 (transcobalamin 1)
- CKAP4 (cytoskeleton associated protein 4)
- DDX3Y (DEAD-box helicase 3 Y-linked)
- CD200 (CD200 molecule)
- ITM2A (integral membrane protein 2A)
- COG2 (component of oligomeric golgi complex 2)
- STOM (stomatin)
- NME3 (NME/NM23 nucleoside diphosphate kinase 3)
- TGFBR3 (transforming growth factor beta receptor 3)
- RPS4Y1 (ribosomal protein S4 Y-linked 1)
- AKAP1 (A-kinase anchoring protein 1)
- IGFBP5 (insulin like growth factor binding protein 5)
- CDKN1B (cyclin dependent kinase inhibitor 1B)
- STS (steroid sulfatase)
- CTSO (cathepsin O)
- PLAAT3 (phospholipase A and acyltransferase 3)
- MDK (midkine)
- GPD1L (glycerol-3-phosphate dehydrogenase 1 like)
- AMIGO2 (adhesion molecule with Ig like domain 2)
- REEP5 (receptor accessory protein 5)
- LAMC1 (laminin subunit gamma 1)
- CYBA (cytochrome b-245 alpha chain)
- CKB (creatine kinase B)
- LBR (lamin B receptor)
- LTBP3 (latent transforming growth factor beta binding protein 3)
- NREP (neuronal regeneration related protein)
- IGFBP4 (insulin like growth factor binding protein 4)
- IGFBP2 (insulin like growth factor binding protein 2)
- PAFAH1B3 (platelet activating factor acetylhydrolase 1b catalytic subunit 3)
- LBH (LBH regulator of Wnt signaling pathway)
- LEPROT (leptin receptor overlapping transcript)
- KIT (KIT proto-oncogene, receptor tyrosine kinase)
- SPON2 (spondin 2)
- PPARG (peroxisome proliferator activated receptor gamma)
- PLPP3 (phospholipid phosphatase 3)
- CX3CR1 (C-X3-C motif chemokine receptor 1)

Set: BRD-K88510285_B675700.cdx_COV644_6.0_h_0.04_um
